Set: Jmjd3 Activator Fgf21 Signaling-Induced GSE137555 1
Species: Mus musculus
Database: Enrichr library RNAseq Automatic GEO Signatures Mouse
Study: GSE137555
Set type: genes differentially expressed between conditions of a GEO RNA-seq study

Up-regulated or higher (250):
AB124611, Abca4, Abcg3, Abr, Acss2, Adap1, Adap2, Adar, Adgre1, Adgre4, Aif1, Aoah, Apobr, Apol9a, Arl4c, Asah1, Atf3, Atg3, Atg7, B4galt5, Bag3, BC021891, Bcl3, Bcl9l, Bhlhe40,
Bhlhe41, C1qa, C1qb, C1qc, C3ar1, Ccl24, Ccl6, Ccr5, Cd180, Cd300a, Cd300c2, Cd300e, Cd300lb, Cd44, Cd52, Cd53, Cd5l, Cep162, Cfap300, Cfp, Chek1, Chlsn, Clec4a1, Clec4a3, Clec4f,
Clec4n, Col24a1, Cpt1a, Cpt2, Csf1r, Csf3r, Ctif, Ctss, Cybb, Cyp17a1, Dact2, Dapk1, Dapk2, Dapp1, Dcbld2, Dok3, Dram1, Ebi3, Emp2, Fabp7, Fcer1g, Fcgr1, Fcgr3, Fcgr4, Fcna,
Fermt3, Fgf21, Fgfr1, Fgr, Folr2, Fpr1, Galnt2, Gbp7, Gcnt2, Gins2, Gm10123, Gm10145, Gm13611, GM14548, GM20425, Gm20605, Gm21286, Gm28036, Gm28042, Gm6829, Gm8741, Gm9923, Grk3, Gtse1, Gucy1a2,
Gvin2, Hacd4, Hapln4, Hmga1, Hmgn2-ps1, Hmox1, Hnf4a, Hspa1a, Icam1, Id1, Iffo2, Ighg2c, Ighm, Igkc, Igsf6, Ikbke, Il10rb, Il18bp, Il1b, Il1rn, Il22ra1, Irf5, Irf7, Irf8, Irf9,
Itgal, Kdm6b, Klf11, Krcc1, Laptm5, Lcp2, Lgals3bp, Lgmn, Lilra5, Lilrb4a, Lipe, Lrrc25, Ly6d, Ly86, Ly9, Lyz2, Lzts3, Map1lc3b, Mapk9, Mbd6, Mcm6, Mex3d, Midn, Mmd2, Mmgt2,
Mnmip1, Mob3a, Mpdz, Mpeg1, Ms4a6c, Mup-ps10, Mup-ps13, Mup-ps15, Mup-ps4, Mup10, Mup17, Mup5, Mup9, Mycl, Myo19, Nab2, Naip1, Nampt, Nckap1l, Nfam1, Nhsl3, Ear2, Nudt18, Id3, Orm3,
Otulinl, P2ry13, Parp3, Pex13, Pex5, Pik3cd, Pik3cg, Pirb, Pla2g4a, Pld4, Plekhb2, Pnpla2, Pou2f2, Ppargc1a, Ppp1ccb, Prkar1a, Rad50, Raf1, Rgs1, Rhbdf2, Rims3, Rnf24, Rpl14-ps1, Rpusd1, Rsad1,
Sds, Sdc3, Sec24b, Serpina12, Serpina1c, Serpina1d, Serpina1e, Spic, Sh3bp2, Siglec1, Siglece, Ska2, Slc11a1, Slc15a3, Slc16a5, Slc37a2, Smad7, Snx20, Socs3, Spen, Spred2, Stambpl1, Tbxas1, Tead3, Tesmin,
Tfeb, Themis2, Timd4, Tlr1, Tm6sf2, Tmem116, Tmem184c, Tmem26, Tnfaip8l2, Tnfrsf14, Treml4, Tyrobp, Ulk1, Unc79, Usp18, Usp49, Vav1, Vegfa, Vsig4, Wfdc17, Zbp1, Zfp646, Zfp655, Zfp948, Zyx

Down-regulated or lower (250):
Abca8a, Abcb6, Abhd6, AC152063.15, Ackr1, Adamts5, Adh6-ps1, Aebp1, Afap1l1, Akr1b8, Akr1c12, Akr1c19, Apbb2, Aqp1, Atp1b2, Atp8b5, Atrip, B3galt6, B3glct, B3gnt8, Bach2, BC021614, Bcap31, Bcl6b, Bdh2,
Bin1, Bnip2, C1qtnf2, C6, Cage1, Camk4, Catspere2, Cbx6, Ccn4, Cd55, Cd79a, Cdc42ep3, Cdkn1c, Cenpw, Cers5, Ces1g, Ces2c, Ces2e, Cited4, Cldn5, Clic5, Cnnm1, Col23a1, Col27a1, Col4a5,
Colgalt2, Commd2, Cox7a1, Ctse, Cyp2a4, Cyp2c23, Cyp2c67, Cyp2j6, Cyp2u1, Cyp4a12a, Ddah2, Depp1, Dgat1, Dhrs7b, Dip2b, Dlc1, Dnm3, Drap1, Efnb2, Egfl7, Ehbp1, Elovl3, Elovl6, Emc1, Ephx1,
Esam, Fam171a1, Fam171a2, Fam184a, Fasn, Fat4, Fbln1, Fitm2, Frat2, Gamt, Gja5, Glb1, Gm10163, Gm10273, Gm10775, Gm13092, Gm13169, Gm14760, Gm20657, Gm20708, Gm2a, Gm38392, Gm44578, Gm4724, Gm5590,
Gm5641, Gm7336, Gm8893, Gpc3, Gsta5, Gstm2, Gtpbp6, Gvin1, Hemk1, Hid1, Hmgb3, Hsd17b11, Hsd17b6, Hsd3b2, Hsd3b3, Hspb6, Hspg2, Il27ra, Ing4, Klf2, Klhl23, Krt23, Llph, Lmod1, Lrit2,
Lrrc39, Ltbp2, Ltbp3, Maf, Map4k4, Mapt, Marchf2, Marcksl1-ps4, Mbl2, Mcam, Mcc, Mdfi, Me3, Mipol1, Mkrn3, Mlh1, Mme, Mmp15, Mup-ps16, Mup-ps19, Mup20, Mup21, Mup3, Myh11, Myo10,
Nbea, Ndrg1, Ndufa3, Ndufab1-ps, Ndufaf6, Nherf1, Nkd1, Nlrc3, Npnt, Npr1, Nr0b2, Nr3c2, Ormdl2, Osbpl3, Osbpl8, Oscp1, P3h2, P4ha2, Pbx1, Pcdhga8, Pde5a, Pdk4, Pecr, Pgm5, Pkn3,
Pknox2, Pla2g6, Plagl1, Plcd3, Pm20d1, Podxl, Prmt6, Proser2, Psmg1, Ptprd, Pygo1, Rab9b, Rapgef3, Rasl12, Rflnb, Rhbdl1, Rnaseh2c, Rnasek, Rnf5, Ror1, RP23-41B18.5, Rpl23a-ps3, Rpl30-ps10, Rsl24d1, Rtl8a,
Schip1, Sema5a, Serpina11, Serpina6, Serpine2, Sh3rf3, Shank3, Slc24a3, Slc7a5, Slco1a1, Smarcd3, Snrpa, Snta1, Sox17, Spon1, Stum, Svil, Tagln, Tcea3, Tead2, Tex264, Tie1, Tmcc1, Tmcc2, Tmem109,
Tmem88, Tomm5, Tomm6, Tpm2, Tpmt, Trit1, Trmt112-ps2, Tspan7, Uba52rt, Ugt2b5, Vmp1, Wdr6, Wdr89, Wnk2, Wnk4, Wnt2, Wnt9b, Wwc2, Wwtr1, Ypel4, Zc3hc1, Zfp264, Zfp423, Zfp97, Zim1
